# CPC013 SKB 24H-BRD-K72703948-10.0

Organism: Homo sapiens
Source: Enrichr library LINCS L1000 Chem Pert
Set type: genes differentially expressed after treatment with a drug or compound
Resource: https://clue.io/

Up-regulated or higher (43):
- ACAT2 (acetyl-CoA acetyltransferase 2)
- ADAMTS13 (ADAM metallopeptidase with thrombospondin type 1 motif 13)
- AKAP8L (A-kinase anchoring protein 8 like)
- APRT (adenine phosphoribosyltransferase)
- AQP1 (aquaporin 1 (Colton blood group))
- ARFGAP1 (ARF GTPase activating protein 1)
- ATP2A3 (ATPase sarcoplasmic/endoplasmic reticulum Ca2+ transporting 3)
- ATP6V1C1 (ATPase H+ transporting V1 subunit C1)
- BTBD7 (BTB domain containing 7)
- CACTIN (cactin, spliceosome C complex subunit)
- CACYBP (calcyclin binding protein)
- CD6 (CD6 molecule)
- CDC45 (cell division cycle 45)
- CDV3 (CDV3 homolog)
- CHRNA3 (cholinergic receptor nicotinic alpha 3 subunit)
- CLPP (caseinolytic mitochondrial matrix peptidase proteolytic subunit)
- CSHL1 (chorionic somatomammotropin hormone like 1)
- DDX23 (DEAD-box helicase 23)
- DDX52 (DExD-box helicase 52)
- DHRS12 (dehydrogenase/reductase 12)
- EFCAB14 (EF-hand calcium binding domain 14)
- ERBB3 (erb-b2 receptor tyrosine kinase 3)
- ERG28 (ergosterol biosynthesis 28 homolog)
- FBXO11 (F-box protein 11)
- FLT1 (fms related receptor tyrosine kinase 1)
- GCAT (glycine C-acetyltransferase)
- GNAI3 (G protein subunit alpha i3)
- GNL3L (G protein nucleolar 3 like)
- GUCY1B1 (guanylate cyclase 1 soluble subunit beta 1)
- GUCY1B2 (guanylate cyclase 1 soluble subunit beta 2 (pseudogene))
- GYG2 (glycogenin 2)
- KRIT1 (KRIT1 ankyrin repeat containing)
- NOTCH1 (notch receptor 1)
- NRXN2 (neurexin 2)
- PGAM1 (phosphoglycerate mutase 1)
- PGM1 (phosphoglucomutase 1)
- PPP1R17 (protein phosphatase 1 regulatory subunit 17)
- RFNG (RFNG O-fucosylpeptide 3-beta-N-acetylglucosaminyltransferase)
- SPAG4 (sperm associated antigen 4)
- TASL (TLR adaptor interacting with endolysosomal SLC15A4)
- TCF3 (transcription factor 3)
- XK (X-linked Kx blood group antigen, Kell and VPS13A binding protein)
- ZNF287 (zinc finger protein 287)

Down-regulated or lower (20):
APMAP, ASGR2, CDC14B, CHRNA4, COPZ1, ENPP1, FAM234B, FGA, FKBP14, HINT1, LINC01565, LOX, MLNR, PHKA1, PIGB, PIGF, POP4, SMNDC1, USP15, ZNF839
